ZNF217 OE HUMAN GSE35511 CREEDSID GENE 1079 DOWN
Homo sapiens, ChEA3 benchmark signatures

Content: genes that go down after a single transcription factor is knocked out, knocked down or overexpressed (GEO study)

Genes (246):
TUBA1B, IRF2BPL, LGALS1, ZCRB1, ACTN1, RPL9, PFDN5, ARL6IP1, KRT81, SUMO2, CKS2, DYNLL1, EMG1, CENPK, TOMM7, FTH1P5, EEF1A1P9, RPS19, TUFT1, AMIGO2, FLNB, EDF1, RPL35, FSTL1, TMA7,
H1-0, TUBA1C, XAGE1B, BASP1, RPL7, PFN1, UBE2C, OGFRL1, LDHB, RPL27, RPS13, SNRPB, RPS3A, RPS16, PHF19, STAU1, ANXA1, NQO1, GSKIP, NDUFC2, FTL, HMGN1, RPL5, GAPDH, NDUFB1,
CNIH4, RPS20, NMU, RPL6, PLPP4, RPSA, TUBB3, EZR, DDIT4, EPS8, LRR1, LBR, RPL17, FABP5, UCA1, HNRNPA1P10, PLAC8, ATP6V1G1, KIF20A, MAPRE1, UBR7, RAD51AP1, S100A10, CAV1, EVI2A,
H3P6, CNIH1, CSE1L, SET, SACK1D, F3, RPL7A, PHB2, ORMDL2, CD55, CRNDE, MRPL18, BRI3BP, PRSS23, HMGB3, PSMC1, HSPB1, SPCS2P4, ACAT2, UCP2, SLBP, TUBB4B, RPS5, AURKA, PTGES3,
RPS26, CD63, CPOX, DDX47, RAD23B, PCMT1, RPS3, RPL24, ACTB, NXN, RPS14P3, MRPL51, NACA4P, GEM, PSAT1, TPX2, DYNLT1, RPS21, PSMB1, KPNA2, RPS6, EEF2, DLGAP5, GNPAT, CKS1B,
CCNG1, NACA, CDK4, RPS29, CEP55, CCT2, RPL36A, RPL29, PYGL, CDKN1B, ACTG1, CAV2, ZFAS1, HEXB, TPT1, ARF6, PTGR1, RPS25, PRR13, SUMO3, HIF1A, NPTN, AP1M2, RACGAP1, TMBIM6,
TMSB4X, HSP90AA1, IRS1, SMS, SKA2, NSA2, S100A2, EEF1B2, LGALS3, RPL15, PLP2, AJUBA, KRT7, CCNB1, NPC2, PRNP, PTMAP5, RPS4X, RPS17, ID1, UGCG, PEA15, PTTG1IP, CDCA3, CTNNAL1,
FDFT1, HMGN2, PRC1, HNRNPK, RPL36AL, YWHAB, ANLN, LRP11, CDKN3, MT-CO1, B2M, CHST15, CDCA4, KRT18, KRT80, XPOT, LDHA, PALM2AKAP2, SF3B5, FOXM1, GLO1, LIMA1, ACTR10, RAP1B, HEBP2,
MYL6, FRMD6, RPL12, MT-ND4, FAM133A, SLC25A6, DPM1, ATP5F1B, RPL36, RPL26, SURF4, F2RL1, RPS2, CAPN2, RPL11, HMGB2, UHRF1, UBE2E3, FUCA2, ISCA2, PNMA1, NEK2, EEF1G, GPRC5A, IGFBP7,
SRP9, LASP1, IARS1, GNG10, IGFBP4, KTN1, PNMA8A, PRXL2C, RBM3, ERH, COX8A, ANP32B, RPL39, MAP1B, TUBA1A, CALM1, RPL22L1, NUCKS1, MSMO1, COPZ1, PCNA
